Organism: Homo sapiens
Source: Harmonizome dataset LINCS L1000 CMAP CRISPR Knockout Consensus Signatures
Set type: gene perturbation
Association: gene-gene associations by differential expression of gene A following perturbation of gene B
Measurement: gene expression by L1000 assay

Increased expression (249):
GPX3, RPS4Y1, ACAT2, S100A8, CD9, GNAS, NMU, SCD, FN1, ANO10, CCNB2, MMD, DNMT3A, NRN1, ADAMTS1, ALDH1A2, KDM5D, CDC42, PRKCB, TMEM158, CLGN, SMYD3, COCH, RPA3, CD52,
TGM2, COG2, PLCB1, RAD23B, PLBD1, HP, KRT19, RNF167, PRKAR2B, REG1A, CST3, REG1B, RAB13, LPAR1, EIF1AY, NPY, TFPI2, CA12, HIRA, BCL11A, IGFBP2, SLC3A1, LSM2, GNA11, CSRP3,
NHS, PLTP, ZNF91, GCHFR, BCHE, C1orf54, FKBP1B, WTAP, PCP4, CITED2, PRDX2, MREG, RNF5, HINT1, PKM, CRYL1, SLC25A14, DCK, MKKS, MSMO1, NIBAN1, CHI3L1, NPY1R, FST, JCHAIN,
DEPP1, NUPR1, UGCG, VCAM1, BEX3, CDCP1, TMEM14B, DDIT4, SNCA, SH3BGRL, MTERF3, CENPU, CTSK, G6PD, PPP3CB, SPINK2, COMMD8, RETREG1, KLF9, QPCT, SEC23A, MYO5C, SPTSSA, TFPI, CNN3,
SNAPC5, MAPKAPK5, CRLF1, ALDH3A2, SORT1, EPS8, SOD2, POLG2, KIF20A, LITAF, FADS1, UGT2B17, TSNAX, ALG5, BTF3P11, BEX4, CD69, FXYD2, CCNA2, ITGB3BP, HACD1, EXT1, DCT, DNASE1L3, MCUB,
NFE2L2, MEA1, INTS6, SSX2IP, CD46, CXCL9, TSPYL5, LIMD2, CHEK2, TSPAN7, ENO2, TPSAB1, SREBF1, PTGDS, CHRDL1, ADH1B, TCEAL9, ASNS, NELL2, TMT1A, CDKN3, DNM1L, CCL20, PLA2G2A, S100A9,
PTK2B, PRAME, RARRES1, COL6A2, DNAJA3, CD99, GUSBP3, HBD, GARS1, NUSAP1, TRIB2, ITGAE, ADAMDEC1, BET1, WASF1, TES, RLIG1, COBLL1, PPDPF, CHAC1, CLCA1, ENC1, CFB, COL6A1, NDN,
ARMCX1, DEFB1, PLEKHF2, ATF1, RAP1A, IFITM1, CTSH, DYNLT3, GPNMB, SNX10, PRKACB, ZNF652, KLRB1, EPHA4, DMBT1, SIKE1, SC5D, MLF1, SLC6A8, PDLIM4, TFB1M, PLAU, GEM, CDC45, PIP5K1A,
PRUNE2, RPS5, CACNA1A, HDDC2, TMEM106B, SMAD6, PAK1IP1, CD200, KRR1, CTBS, DNAJC15, ARPC5, GINS1, RAPSN, H2BC5, DPY19L4, BCAS3, TMOD1, TRAF5, OAZ3, HBZ, MACROH2A1, FASN, MAOA, IDH2,
PLN, CCL18, H1-2, LAMA5, LCN2, AMD1, LUM, PPA2, IGFBP1, PENK, ADSL, TSPAN6, MIOS, METRN, LYRM4, MAN1A1, CPVL, CNPY3, ACP5, FAM8A1, NSL1, CNIH4, HNRNPL, CEBPB

Decreased expression (249):
CCN2, GAPDH, AZGP1, PTPRN2, NFATC3, SCGB1D2, PBX3, TCN1, BHLHE41, OXTR, GAB2, TFF3, MATN2, SIRT3, EGR3, EGR1, DTX4, TFF1, PUF60, HMGCS2, SCGB2A1, HSPA6, XIC, MYBPC1, SCGB2A2,
JMJD6, NTRK2, GOLM1, EGR2, KRT7, MAP7, SERPINA1, RASSF2, DPYSL3, KLF6, COL16A1, SFRP4, NR4A1, ALDH1A1, INHBB, ADAMTS5, CX3CR1, RALB, MX1, RAB11FIP1, RCBTB2, TTC39A, COL10A1, INSR, TM9SF3,
CYRIA, COL15A1, MARCKS, ADGRL2, PTCH1, MARCKSL1, MYOF, TNFAIP6, SERPINB4, COL5A2, LGALS4, PDGFD, COL11A1, LAMP5, GCNT3, TNNC1, FMO1, THBS4, APLP2, PABPC4, IL20RA, MAP3K5, OGN, PEG3, DLK1,
WLS, ANXA3, STK10, ANO1, CD93, BCAS1, COL14A1, AEBP1, KRT23, PKP2, SERPINB3, KLK6, GABRP, TMEM255A, VNN1, MCL1, DYNC1H1, CEACAM5, ZDHHC11, SEC14L1, PDE4B, PLXNC1, TRIM29, FGF1, FHL2,
PCDH9, DIRAS3, COL5A1, NEBL, ENTREP1, TUBB2A, DDX21, IER5, VAMP1, NLGN4X, POR, CLIC3, DSP, RRP12, TAOK3, ELAPOR1, ADAM28, ACADVL, HEY2, RCAN1, ABAT, HSPA4L, HOMER1, EPB41L3, CLTB,
RALBP1, NEFH, CH25H, SPINK1, PMP2, ENAH, CREB3L1, MYL2, TSPAN8, MTUS1, LASP1, NOLC1, LGR4, PTHLH, KRT14, NUCLEOLIN, ECM2, MUC5AC, NOVA1, RET, SRSF5, LYN, BTG2, ZMAT3, CDH2,
MXRA5, TXNL1, PIP, PFKFB3, PPIF, PADI2, FBLN5, PRKD2, MSANTD2, EIF6, LAMA2, SCRIB, ASXL2, WWC1, RUNX1, TAGLN, ETS2, WNK1, FILIP1L, ANOS1, HIP1R, SLC39A14, MAP4K4, MEG3, F5,
KCNJ16, SAMD9, CRISPLD2, GREB1, BICC1, SLC4A4, GOLGA8H, CRYAB, ADCY7, RCOR1, MYOM2, KIF13B, ANXA1, FOXL2, DDX11, TAF1D, DDAH1, DIO2, MVP, PANX1, GUCY2C, LMCD1, AGTR1, CDK2, PLCE1,
AKR1B10, IGF2BP3, PLPP2, MYO6, DDX3X, GALNT10, AHNAK, CCL4, ID4, PPP1R9A, RBM6, TFF2, VLDLR, OLFML3, B4GALT4, MTMR11, WNT5A, DMD, OPHN1, CPD, SEMA4D, WNT4, SERPINB5, INSL4, ALDH7A1,
PELI1, CYTIP, GRAMD1C, EPS8L2, SFRP1, TP53BP2, NAV2, TMEM176B, OLR1, WDR7, TUBB3, SMC1A, SLC67A1, CX3CL1, IFIT1, HMOX1, FBXL12, SLC7A11, PSMC3, IGF1R, GAS1, YY1AP1, OASL, DLG5

Gene list: UNC13D
unc-13 homolog D (C. elegans). This gene encodes a protein that is a member of the UNC13 family, containing similar domain structure as other family members but lacking an N-terminal phorbol ester-binding C1 domain present in other Munc13 proteins. The protein appears to play a role in vesicle maturation during exocytosis and is involved in regulation of cytolytic granules secretion. Mutations in this gene are associated with familial hemophagocytic lymphohistiocytosis type 3, a genetically heterogeneous, rare autosomal recessive disorder. [provided by RefSeq, Jul 2008] (NCBI Entrez Gene Database, 201294)
Link: https://ncbi.nlm.nih.gov/gene/201294
